Gene set: CPC017 ASC 24H-clozapine-10.0
Species: Homo sapiens
Database: Enrichr library LINCS L1000 Chem Pert
Set type: genes differentially expressed after treatment with a drug or compound
Resource: https://clue.io/

Up-regulated or higher (38):
AAGAB ANAPC5 BNIP3 CDC16 CEP104 CRISP1 CTNNAL1 CXCR4 EXT1 FERMT2 FOXC2 IDH3A IGHM ING1 IQSEC3 KNG1 L1CAM LPGAT1 MLN MVB12B NR3C1 NRP2 P2RY14 P2RY2 POU3F2
PPIC PRPF4 RB1 RBCK1 SPICE1 TCP10L TJAP1 TP53BP1 UBR7 WFDC8 XK YRDC ZNF821

Down-regulated or lower (32):
- ABCC3 (ATP binding cassette subfamily C member 3)
- ABCD1 (ATP binding cassette subfamily D member 1)
- ADCY2 (adenylate cyclase 2)
- ADGRV1 (adhesion G protein-coupled receptor V1)
- AGK (acylglycerol kinase)
- AKR1C1 (aldo-keto reductase family 1 member C1)
- AKT1 (AKT serine/threonine kinase 1)
- AP3D1 (adaptor related protein complex 3 subunit delta 1)
- ARRB2 (arrestin beta 2)
- ARTN (artemin)
- ASAP3 (ArfGAP with SH3 domain, ankyrin repeat and PH domain 3)
- BCR (BCR activator of RhoGEF and GTPase)
- CALCOCO1 (calcium binding and coiled-coil domain 1)
- CALM1 (calmodulin 1)
- CD7 (CD7 molecule)
- CDH2 (cadherin 2)
- CDKN2D (cyclin dependent kinase inhibitor 2D)
- CIB2 (calcium and integrin binding family member 2)
- DCP1A (decapping mRNA 1A)
- DPYD (dihydropyrimidine dehydrogenase)
- DSCR4 (Down syndrome critical region 4)
- ERBB2 (erb-b2 receptor tyrosine kinase 2)
- ERG (ETS transcription factor ERG)
- GGA2 (golgi associated, gamma adaptin ear containing, ARF binding protein 2)
- GPATCH8 (G-patch domain containing 8)
- HFE (homeostatic iron regulator)
- KEAP1 (kelch like ECH associated protein 1)
- NTRK2 (neurotrophic receptor tyrosine kinase 2)
- PVRIG (PVR related immunoglobulin domain containing)
- TARBP1 (tRNA guanosine 2 -O-methyltransferase TARBP1)
- TBXA2R (thromboxane A2 receptor)
- YJU2 (YJU2 splicing factor homolog)
